Gene list: Lisinopril
Species: Homo sapiens
Database: Enrichr library LINCS L1000 Chem Pert Consensus Sigs
Set type: genes differentially expressed after treatment with a drug or compound
Resource: https://maayanlab.cloud/sigcom-lincs/#/Download

Up-regulated or higher (247):
A2M, ABCD3, ACAT1, ADCY1, ADGRF5, ADO, AGPAT5, AGRN, AKR7A2, ALOX5, AMDHD2, ANPEP, AQP3, ARHGAP29, ARHGDIB, ARHGEF10, ASPN, ASS1, ATAD2, ATP1A2, ATP5PB, BANP, BCHE, BRIP1, BST2,
C3, CA2, CA4, CBLL1, CCDC86, CCND2, CCNF, CD1B, CD1E, CD320, CD55, CDCA4, CEACAM7, CEBPD, CEP170, CHGA, CHN1, CHP2, CILP, CIT, CKAP2, CLEC2B, CLIC5, CNIH4, CP,
CRABP2, CST6, CX3CR1, CXCL14, CYP1B1, CYP4B1, DCLK1, DEGS1, DLD, DNA2, DSE, DSP, DTX4, E2F8, ECHDC3, EFNA1, ELAC2, EPHA3, EPS8, ERLIN1, EXO1, FAM110B, FAM120A, FANCG, FASN,
FASTKD3, FBLN1, FBLN2, FBXO28, FBXO5, FEN1, FGL2, FIS1, FKBP4, FLNC, FLRT3, FNBP1, FOXM1, FRZB, FST, FUT1, FZD2, GCG, GGCT, GJA1, GNAI1, GOLM1, GREM1, GSE1, GTSE1,
HAUS6, HES1, HEY1, HLA-DQA1, HMGB3, HOXA5, HOXB6, HOXD1, HSPA13, ID1, IFI44L, IFIT1, IGF1, IGFBP1, ILF2, ISG15, ISOC1, ITIH5, JCHAIN, KCTD12, KDM5D, KIF14, KIF23, KLHL23, KRT18,
LAMB1, LAMP5, LEPROTL1, LGALS3BP, LPAR1, LPCAT1, LSM5, LY6E, MAOB, MCM6, MFAP2, MICAL2, MMP2, MPDZ, MPHOSPH9, MRPL13, MRPL20, MTRR, MX1, MYH10, NBPF10, NCAPD3, NEFH, NEFM, NETO2,
NHLRC2, NOL11, NPTX2, NR2F6, NR4A2, NUP85, NVL, NXN, OMD, ORC1, ORC6, PAFAH1B1, PAPSS2, PBK, PCK1, PCLAF, PDE1A, PDGFRL, PDLIM3, PEX14, PHTF2, PIEZO1, PLAAT4, PLEKHA5, PLEKHM1,
PLK1, PNMA8A, POLR3G, PON2, POSTN, PRDX2, PTP4A3, PTPN3, PTPRE, RAC3, RACGAP1, RAD51AP1, RAI2, REEP1, RET, RGCC, RGS5, RPS4Y1, RRAS2, RRM1, RSAD2, RTN1, RTN2, RUVBL1, SACS,
SCAF4, SCGB1D2, SCGB2A2, SCRIB, SCUBE2, SDHA, SDHAF3, SEMA6A, SFTPB, SH2B3, SHCBP1, SLC16A6, SLC20A1, SLC25A16, SLC27A6, SLC30A1, SLIT2, SNRK, SNX10, SOAT1, SPON1, SRGN, SRM, ST6GALNAC5, STARD7,
TBCD, TENT4A, TFPI2, TGFB3, TIMM9, TMEM164, TMPRSS3, TNS1, TRIM8, TUBGCP3, TXNDC9, TXNIP, UNC50, USP7, VTCN1, VWA1, WASL, XPO7, YBX3, ZBTB18, ZEB1, ZNF395

Down-regulated or lower (248):
ABLIM1, ACKR3, ACTN1, ADD3, AFTPH, AGR2, AKR1B10, ALCAM, ALDH1A1, ALDH3A1, ALDH3B2, ANXA1, AP1M2, ARHGAP32, ARHGEF3, ASNS, ATF3, AUTS2, B3GNT2, BAMBI, BCL11B, BCL2A1, BCL3, BCL6, BIK,
CAPG, CAPN1, CAPNS1, CARMIL1, CD74, CD79B, CDC42SE1, CDH3, CDKN1A, CEACAM5, CEACAM6, CES1, CHI3L1, CLCN3, CNN2, CNR1, COG7, COL9A3, CPA3, CPD, CRIP1, CRISP3, CRYAB, CSF2RB, CSRP1,
CST3, CSTA, CSTB, CTNNB1, CTSB, CTTN, CXCL3, CXCL5, CXCL8, DAAM1, DDIT4, DEPTOR, DHRS2, DHRS3, DLK1, DLST, DNAJB1, DNM1L, DRC9, DVL3, E2F2, EBP, ECHDC2, EEF1AKMT3, EEIG1,
EIF2S3, EIF5, ELF1, ENPP2, ERAP2, FAIM, FAM107A, FAM171A1, FCGBP, FGFR3, FGGY, FOS, FOSB, FOXG1, FXYD3, GABRB1, GABRP, GADD45A, GALNT12, GALNT3, GATM, GM2A, GPNMB, GPX2, GSTP1,
GZMB, HBB, HDDC2, HIVEP2, HLA-DRA, HLA-DRB1, HMGCS2, HMOX1, HP, HSPB1, ICA1, ID4, IFT20, IGFBP2, IGLL1, IL1RN, IL2RG, IL6ST, IPCEF1, IRF6, ITGB3, JUNB, KLF4, KLF9, KLHL24,
KRT13, KRT15, KRT81, KYNU, LAMP3, LBH, LCN2, LEF1, LGR5, LMO4, LSS, LYZ, LZTS3, MAFF, MAGEA3, MAGEA6, MAP1LC3B, MAST2, MMP12, MMP19, MMP7, MMP9, MRPL40, MS4A4A, MSL1,
MSMO1, MSX1, MUC5B, MYL6B, MYLK, NCF4, NDRG1, NEBL, NEDD9, NFKB1, NPC2, NQO1, NTS, NUPR1, NYNRIN, ODAM, OPTN, PDE8B, PDIA3, PENK, PFDN6, PHLDA1, PHYH, PIR, PITX1,
PKIG, PLBD1, PLEK, PLSCR1, PLTP, PNRC1, POLD4, PPM1H, PPP1R15A, PRSS21, PTBP3, QPCT, R3HDM4, RAB15, RAD23B, RASGRP1, RCAN1, RELA, RELB, RGS13, RHOB, RIPK2, ROBO1, RRAGD, RRAS,
S100A8, S100A9, S100P, SERPINB1, SERPINB5, SERPINI1, SINHCAF, SLC7A11, SOD2, SPATA20, SPRR3, SRC, STATH, STK38L, STUB1, TARBP1, TCL1A, TCN1, TF, TMEM14A, TMPRSS11E, TMPRSS4, TNFAIP2, TNFAIP3, TNFSF10,
TNIP1, TPD52L1, TPM4, TRAF1, TRAF5, TRIB2, TRIM16, TRIM29, TSC22D3, TSPAN31, TSPAN8, TSPO, UBA6, UGT2B28, USP11, VAT1, WIF1, WNT5A, ZBTB38, ZC3H12A, ZMAT3, ZNF91, ZYX
